Organism: Homo sapiens
Source: Enrichr library SysMyo Muscle Gene Sets
Set type: genes differentially expressed in disease samples or models against controls
Resource: http://sys-myo.rhcloud.com/

Up-regulated or higher (165):
AC005523.2, ACHE, ACYP2, ADSL, AGL, AGPAT5, ALKBH3, AMPD1, ASB5, ATIC, ATP1A2, ATP1B4, ATP2A1, BCAS2, BIN1, C15orf61, CA3, CACNA1S, CACNA2D1, CACNG1, CAND2, CASQ1, CCDC43, CNKSR1, COQ8A,
CORO6, CRIM1-DT, CSE1L, CUTC, CXCL14, CYB5R1, CYSTM1, DCAF6, DDIT4L, DDX19A, DEPTOR, DHCR24, DHPS, DUSP10, DUSP13B, DUSP28, EIF3G, EIF3J, ENO3, EPM2A, EXOSC10, FAM220A, FBP2, FEM1A, FHL3,
FHOD1, GALNT2, GMPR, GPT2, GSTM4, HDAC4, HIF1AN, HJV, HNRNPU, IDI1, IGDCC4, IMPA2, IMPDH2, ITGB6, JPH1, JPT1, KBTBD12, KLHL40, KLHL41, LRRC20, LRRC47, LSM4, MAPT, MCU, MEF2C,
MIR1-1HG, MRPL14, MRPL37, MRPL40, MRPL9, MSS51, MTCH2, MTOR, MYBPC1, MYBPC2, MYF6, MYH2, MYL1, MYL11, MYOT, MYOZ1, MYPN, NAA50, NEB, NEDD4, NSUN5, NT5C2, NUP88, NXN, OBSCN,
OPTN, OSBPL6, P2RY2, PABPC4, PCBD2, PCNT, PGM1, PKDCC, PLAAT1, PLCD4, POPDC3, PPDPFL, PPP1R27, PRKCQ, PRKCQ-AS1, PRSS23, PSMC2, PYGM, RALGAPA2, RAPSN, RGMA, RNF123, RP1-193H18.2, RP11-451G4.2, RP11-766F14.2,
RPL29P7, RPUSD4, RTN2, RTN4, RYR1, SAMM50, SCN4A, SF3A3, SGCA, SIVA1, SIX1, SLC7A2, SLN, SMIM20, SMTNL1, SMTNL2, SPEN-AS1, STAC3, STK25, SYPL2, TEAD4, TMEM186, TMEM38A, TMEM52, TNNC2,
TNNI1, TNNI2, TNNT1, TNNT3, TRDN, TRIAP1, TRIM72, TUBA4A, UTP11, VGLL2, WASHC3, WDR47, XPO4, YY1AP1, ZNF423

Gene list: MGS561 Human mixed sex skeletal muscle v heart ventricle GSE7307
Study: GSE7307
